Organism: Homo sapiens
Source: Enrichr library LINCS L1000 Chem Pert
Set type: genes differentially expressed after treatment with a drug or compound
Resource: https://clue.io/

Up-regulated or higher (106):
ABCA5, ABCA6, ADAM28, ADAMTS8, ADH5, AGRN, AKT1, ALG8, AMACR, AOX1, APAF1, APMAP, ARID5A, ASPH, ASRGL1, ASS1, ATP2B1, AURKA, BTF3P11, C2CD5, C5, CA4, CACNG4, CACNG5, CBLL1,
CCL25, CDKN2D, CEP76, CHRNA9, CNOT4, CNTN2, CPA4, CYP2W1, DCAF10, DICER1, DNAH9, DPF2, DPM3, DRD2, DYNC2LI1, EIF1AX, EPHX2, EPOR, FADS1, FAM13B, GRID2, H2BC8, HACD3, HDAC6, HOMER2,
HOOK2, HTR2C, HTR3A, HUS1, HYAL4, IGFBP1, IGFBP2, IGHM, IL22RA1, ITCH, ITGA7, JUN, KCNH6, MNAT1, NFIB, NPHP1, NPHP4, NPRL3, PAX4, PDIA6, PGM5, PPARG, PPFIBP2, PPIA, PRG4,
RAD50, RASA1, RBM15B, RGS9, RIPOR1, RRP8, RTN3, SEC23A, SKIC2, SLC27A3, STX1A, TAF1A, TANC2, TAX1BP1, TCF12, TCP11L1, UCP3, XBP1, ZNF362, ZNF783, ZNF787, ZNF79, ZNHIT2, ZNHIT3, ZNHIT6,
ZSCAN5A, ZSWIM1, ZWILCH, ZWINT, ZXDB, ZXDC

Down-regulated or lower (102):
- CLN3 (CLN3 lysosomal/endosomal transmembrane protein, battenin)
- FERMT2 (FERM domain containing kindlin 2)
- ZNF451 (zinc finger protein 451)
- CCND3 (cyclin D3)
- SPDL1 (spindle apparatus coiled-coil protein 1)
- TMEM259 (transmembrane protein 259)
- DHX34 (DExH-box helicase 34)
- ADSL (adenylosuccinate lyase)
- VAT1 (vesicle amine transport 1)
- DDX5 (DEAD-box helicase 5)
- EPHB1 (EPH receptor B1)
- ZC2HC1C (zinc finger C2HC-type containing 1C)
- GNPDA1 (glucosamine-6-phosphate deaminase 1)
- EGFL6 (EGF like domain multiple 6)
- FRAT2 (FRAT regulator of Wnt signaling pathway 2)
- GPX7 (glutathione peroxidase 7)
- IGF2R (insulin like growth factor 2 receptor)
- CEP97 (centrosomal protein 97)
- ATP8B4 (ATPase phospholipid transporting 8B4 (putative))
- CNOT4 (CCR4-NOT transcription complex subunit 4)
- ASGR1 (asialoglycoprotein receptor 1)
- CD86 (CD86 molecule)
- COL4A6 (collagen type IV alpha 6 chain)
- CACNB1 (calcium voltage-gated channel auxiliary subunit beta 1)
- GPR25 (G protein-coupled receptor 25)
- ARHGAP26 (Rho GTPase activating protein 26)
- GUCA2B (guanylate cyclase activator 2B)
- ADCY2 (adenylate cyclase 2)
- ARHGAP25 (Rho GTPase activating protein 25)
- H2AZ2 (H2A.Z variant histone 2)
- C1orf35 (chromosome 1 open reading frame 35)
- CILP (cartilage intermediate layer protein)
- DNAJC9 (DnaJ heat shock protein family (Hsp40) member C9)
- EGFR (epidermal growth factor receptor)
- LYRM1 (LYR motif containing 1)
- CDKL5 (cyclin dependent kinase like 5)
- GPR88 (G protein-coupled receptor 88)
- ARL3 (ARF like GTPase 3)
- LHX2 (LIM homeobox 2)
- ELMO1 (engulfment and cell motility 1)
- ARHGEF40 (Rho guanine nucleotide exchange factor 40)
- PCM1 (pericentriolar material 1)
- DAXX (death domain associated protein)
- CDK10 (cyclin dependent kinase 10)
- PSME2 (proteasome activator subunit 2)
- ARL1 (ARF like GTPase 1)
- AAGAB (alpha and gamma adaptin binding protein)
- GGA1 (golgi associated, gamma adaptin ear containing, ARF binding protein 1)
- APEH (acylaminoacyl-peptide hydrolase)
- RFX5 (regulatory factor X5)
- ANKRD27 (ankyrin repeat domain 27)
- COL18A1 (collagen type XVIII alpha 1 chain)
- CYLD (CYLD lysine 63 deubiquitinase)
- KLHL21 (kelch like family member 21)
- HROB (homologous recombination factor with OB-fold)
- FRAT1 (FRAT regulator of Wnt signaling pathway 1)
- ZNF500 (zinc finger protein 500)
- ASB1 (ankyrin repeat and SOCS box containing 1)
- KATNA1 (katanin catalytic subunit A1)
- LAMA3 (laminin subunit alpha 3)
- GATA1 (GATA binding protein 1)
- CDK2 (cyclin dependent kinase 2)
- CD47 (CD47 molecule)
- DSP (desmoplakin)
- GPATCH3 (G-patch domain containing 3)
- STAT5B (signal transducer and activator of transcription 5B)
- BCL6 (BCL6 transcription repressor)
- GRAMD1C (GRAM domain containing 1C)
- BTD (biotinidase)
- OXCT1 (3-oxoacid CoA-transferase 1)
- HRK (harakiri, BCL2 interacting protein)
- GFI1B (growth factor independent 1B transcriptional repressor)
- RETREG2 (reticulophagy regulator family member 2)
- CNPPD1 (cyclin Pas1/PHO80 domain containing 1)
- CCL8 (C-C motif chemokine ligand 8)
- RPN1 (ribophorin I)
- GMIP (GEM interacting protein)
- NENF (neudesin neurotrophic factor)
- ACTR5 (actin related protein 5)
- DNAJC1 (DnaJ heat shock protein family (Hsp40) member C1)
- TUBB6 (tubulin beta 6 class V)
- ICAM3 (intercellular adhesion molecule 3)
- ELK4 (ETS transcription factor ELK4)
- FBXO38 (F-box protein 38)
- PMAIP1 (phorbol-12-myristate-13-acetate-induced protein 1)
- APAF1 (apoptotic peptidase activating factor 1)
- B3GALT1 (beta-1,3-galactosyltransferase 1)
- CPN2 (carboxypeptidase N subunit 2)
- CLDN9 (claudin 9)
- CA12 (carbonic anhydrase 12)
- GPR161 (G protein-coupled receptor 161)
- CHD3 (chromodomain helicase DNA binding protein 3)
- COL5A1 (collagen type V alpha 1 chain)
- GPR65 (G protein-coupled receptor 65)
- CLEC16A (C-type lectin domain containing 16A)
- BNC2 (basonuclin zinc finger protein 2)
- CHST3 (carbohydrate sulfotransferase 3)
- BAD (BCL2 associated agonist of cell death)
- EED (embryonic ectoderm development)
- IKBKE (inhibitor of nuclear factor kappa B kinase subunit epsilon)
- ACOT13 (acyl-CoA thioesterase 13)
- CD84 (CD84 molecule)

Gene list: CPC006 VCAP 6H-BRD-K15563106-177.6
